Organism: Homo sapiens
Source: Harmonizome dataset LINCS L1000 CMAP CRISPR Knockout Consensus Signatures
Set type: gene perturbation
Association: gene-gene associations by differential expression of gene A following perturbation of gene B
Measurement: gene expression by L1000 assay

Increased expression (250):
DNAJA3, WDR7, NFATC3, GNAS, CXCL10, TIMP3, TNS3, ISG15, TGFBI, SFTPB, FN1, IFI44L, CXCL13, DSP, CEACAM6, XIC, HOPX, SLC39A14, IFI27, COL15A1, CCND2, MAF, PKD1P1, CA2, RFTN1,
IFI6, AHNAK2, INHBB, FGG, C1QA, PCSK6, C1QB, SFTPA2, WARS1, TENT4A, STK39, CXCL9, SYNGR3, NEDD4L, MAN2A1, CAV1, KRT1, ABAT, KLF5, IRS2, NUAK1, SEC14L1, ACTN1, NPIPA1, PLXNA1,
LOXL2, PCDH17, TGM2, AHCYL2, OLFML2A, TRIB3, SLC7A5, CD93, NEAT1, SMAD7, LIMCH1, SLC38A1, SOS1, CFTR, ESF1, DYNLL1, DOCK9, PDPK1, NAA15, KRT17, CD163, SLC16A1, EGR2, ANKRD11, MX1,
PPL, OAS1, CDA, SOBP, SPARCL1, CYP26B1, OAS3, ZNF395, FGA, TENT5A, CHKB, ACTN4, MMP2, RGS16, PEG10, LPCAT1, SHROOM2, AP3D1, HMOX1, A2M, ITGA3, ID3, DUSP7, PROS1, COL4A1,
FSTL3, WWC3, PDZD2, GPR87, JMJD6, LYST, SPRED2, ZCCHC2, EPS8L2, MGRN1, KBTBD11, TCF4, SNAI2, ADCY9, PTK2, RELB, ZNF750, PLVAP, FZD5, CPE, TMCC1, ADAMTSL3, CXCR4, RIN2, TCTA,
RGS5, ADAR, NIT1, EGLN3, CREB3L2, MICAL2, CADM1, EGR1, ARNT2, COL7A1, VWF, ZNF512B, ARHGAP44, NARS1, SFTPC, ATP6V1D, RCOR1, MXRA7, PLXND1, FOXO1, COL4A2, PMM2, BEX3, LRRFIP1, TSC22D2,
VEGFA, ASAP1, MATN2, HSPA1A, USP7, FKBP11, FLT1, LGALS3BP, ABHD6, IGF2R, PLCB4, TNFRSF10B, AKAP9, L1CAM, MYC, CACNA2D2, SLCO4A1, SLBP, SLC2A1, NAV2, ANKS1A, TRIO, WDR26, HERC6, MORC2,
SETBP1, SLC24A3, SIRPA, ZNF281, SLC39A6, LEPROTL1, UBR4, KLC1, ACADVL, FABP1, PLAGL2, IL18, SCARB2, PLD3, ZNF804A, PDGFC, VPS4B, FGB, AGRN, CEACAM1, HSPA4L, GSE1, SLCO2B1, AMIGO2, BRD4,
RHOBTB2, DMXL2, TGFB1, FMOD, PTCH1, MCL1, TNKS, SRD5A1, DNM1L, COL2A1, KRT14, RGCC, SHC1, JAG1, RHBDF1, GTF3C1, PRKD2, ADGRF5, AMOTL2, ARHGAP17, CDIPT, ENTPD4, DST, GREM1, MIR22HG,
MMP9, TSC2, TFF3, REEP1, AQP3, IFIT1, DSG1, EIF5B, OSBPL2, CST6, PHKA2, ZFHX4, MAGEA3, CELSR1, STAT1, RBFOX2, OSBPL10, HLA-DQA1, RET, CALML5, TUBA4A, DNAJA1, HERC2, CEBPB, RABEP2

Decreased expression (249):
LTF, KRT19, LCN2, SSBP2, STEAP1, RARRES1, ZBTB18, ADD3, CPVL, PRPF4, SPON1, MDK, NTS, MAL, RBM3, WFDC2, TACSTD2, PITX3, CASP10, SNCA, CSTA, CYBA, KCNJ16, HOXC6, IRX5,
CETN2, RPA3, SPA17, ZSCAN18, CD300A, NQO1, CSGALNACT1, ZDHHC6, GLIPR1, EAPP, GTPBP8, FKBP14, MLF1, LGALS13, CDC42, EVI2A, FAR2, GLDC, ANPEP, DKK1, GCA, BMP4, AKAP12, TM4SF1, AK4,
SAT1, TMEM38B, CD48, BTF3P11, SELL, VCAN, MCUB, HBB, NAV3, CHEK2, SLC16A4, AKR1C3, PDZK1, BHLHE41, NME5, CTSK, CASP4, DCXR, GALNT3, ELF3, PELI2, FAM171A1, CFI, TMOD1, RPS4Y1,
GYPC, DNTT, S100A7, ICAM2, GNG7, PROM1, LACTB2, PRKACB, DOK5, CDKN2C, COQ8A, CALB1, MMP7, CLU, GSTM3, CLDN10, PCSK1N, AMD1, PSPH, TFF1, AGA, ICA1, PIR, APOC1, TMT1A,
TCN1, ALOX5, TSPAN1, DEPTOR, PECR, VTCN1, AK1, CCNG1, CXCL8, POLE2, CTSZ, TMEM14B, PDE4B, PDLIM3, ARID4A, NREP, PTP4A2, F2RL1, ASRGL1, IDH2, ZFAND1, SRPX2, LY86, UCHL1, NTRK2,
FST, MAT2B, SLC15A2, CXCL5, SLC44A4, MYB, CAPZA2, TMEM47, OLFM4, PI3, GABRP, NMRK1, CASP1, CXCL12, GRAMD1C, CEMIP, APOBEC3G, CD200, TFPI, NPM3, SLC25A14, IFT52, RNF144A, SRPX, KDELR3,
LAMP5, IL15, TST, NRIP3, HEBP2, ARMCX1, NIPSNAP2, PPP6C, ADIRF, NDUFB5, TEX30, TNIP1, BNIP3L, CPB1, TADA2A, CEP15, POLE3, GATM, HS3ST1, IFT20, CYP1B1, PDK1, AKAP7, THYN1, SPC25,
S100B, KYNU, MMP1, PRKAR2B, RAD51, OPHN1, SELENOF, SNAP25, GSTO1, STAT5A, RGS10, PSMB3, CRIPT, BIRC5, CRYAB, H2AC25, SULF1, TSNAX, LPAR6, TSPAN6, SNHG32, UGCG, EMX2, PRR7, SORL1,
ZFP36L2, GAPDH, MED7, PHYH, AOC1, ID4, IL10RB, BTK, GLUD1, SELPLG, PLEKHF2, NFU1, RMND1, ANXA1, LSP1, MNS1, EFHC2, GPR183, SLC12A1, DLGAP5, RPP30, NHERF1, PPP2R3C, BUB3, ALDH1A1,
MRPS16, ADA, WIF1, TXNDC9, ABHD10, SAMSN1, MSMB, HMGN4, LYZ, GOLT1B, UGT2B28, HADHA, TMEM106B, DPEP1, FZD6, KRCC1, KLF2, MGP, RTN3, PKIG, ADSS2, HDHD3, BBOX1, SIRT5

Gene list: INPPL1
inositol polyphosphate phosphatase-like 1. The protein encoded by this gene is an SH2-containing 5'-inositol phosphatase that is involved in the regulation of insulin function. The encoded protein also plays a role in the regulation of epidermal growth factor receptor turnover and actin remodelling. Additionally, this gene supports metastatic growth in breast cancer and is a valuable biomarker for breast cancer. [provided by RefSeq, Jan 2009] (NCBI Entrez Gene Database, 3636)
Link: https://ncbi.nlm.nih.gov/gene/3636
